# BRD-K51276371_-666_HT29_6.0_h_10.0_um

Organism: Homo sapiens
Source: Harmonizome dataset LINCS L1000 CMAP Signatures of Differentially Expressed Genes for Small Molecules
Set type: small molecule perturbation
Association: gene-small molecule associations by differential expression of gene following small molecule perturbation
Measurement: gene expression by L1000 assay

Increased expression (12):
1060P11.3, ADD3, AZU1, CCL18, CCNA1, ELANE, IGFBP7, SERPINA1, STC2, TPSAB1, TXNIP, UTP14A

Decreased expression (25):
- PTGES (prostaglandin E synthase)
- CLIC4 (CLIC family member 4)
- AQP3 (aquaporin 3 (Gill blood group))
- IFI44 (interferon induced protein 44)
- PLAC8 (placenta associated 8)
- CDC25B (cell division cycle 25B)
- TIPARP (TCDD inducible poly(ADP-ribose) polymerase)
- TUBB2A (tubulin beta 2A class IIa)
- LGR4 (leucine rich repeat containing G protein-coupled receptor 4)
- CRYBG1 (crystallin beta-gamma domain containing 1)
- SRC (SRC proto-oncogene, non-receptor tyrosine kinase)
- PTGDS (prostaglandin D2 synthase)
- RPS4Y1 (ribosomal protein S4 Y-linked 1)
- PTGS2 (prostaglandin-endoperoxide synthase 2)
- TCTA (T cell leukemia translocation altered)
- ANPEP (alanyl aminopeptidase, membrane)
- PPARG (peroxisome proliferator activated receptor gamma)
- CYP1B1 (cytochrome P450 family 1 subfamily B member 1)
- SERPINB9 (serpin family B member 9)
- EIF1AY (eukaryotic translation initiation factor 1A Y-linked)
- TNC (tenascin C)
- DMD (dystrophin)
- NEFH (neurofilament heavy chain)
- KDM5D (lysine demethylase 5D)
- CYP1A1 (cytochrome P450 family 1 subfamily A member 1)
